Organism: Mus musculus
Source: Enrichr library Gene Perturbations from GEO
Set type: genes differentially expressed after knockdown, knockout, mutation or overexpression of the named gene
Resource: http://www.ncbi.nlm.nih.gov/geo/

Up-regulated or higher (345):
St3gal5, Atp6v1e1, Cyria, Gdf15, S100a9, Rrm1, Htatsf1, Adam17, Gusb, Trib2, Tgm2, Sec23b, S100a8, Cdc20, Spcs3, H2ac20, HIST1H2AP, Sec13, Cul7, Cd59b, Gask1b, Spink2, Mcpt4, Magee1, Slc6a13,
Rab2a, Ttll12, Lst1, Sod2, Fndc4, Prim1, Rps5, Lrrc4, Siah2, C2, Chst11, Tmem11, Tmem254, Rps3a1, Srm, Pycr3, Scd2, Dap, Adgre5, Vdac3, Bhlhb9, Gltp, Idh1, Ppp2r1a, Zfp607a,
Ube2c, Cd81, Dcakd, H2ac10, Nckap1, Lpl, Rab11fip5, Mrgprb2, Aurka, Rapsn, Lamp1, Rbm38, Prtn3, Nipa1, Ear2, Sec11a, Tmem263, Mkx, Pde8a, Arhgef39, Ca13, Zfpm1, Ahsa1, Atp13a2, H2-Aa,
Sucnr1, Syn2, Tm9sf3, Chaf1b, Pcbp2, Sh3bgrl, Iqsec3, Gbp11, Ccdc92b, Srsf9, Abce1, Tfrc, Mad2l1, Tfg, Ddc, Slc20a2, Uchl3, Tek, Fosb, F13a1, Cd74, Armcx2, Hsd17b10, Meis2, Ppif,
Serpinb6b, Cntnap2, Ghitm, Psmd14, Ddx25, Retnla, Eomes, Itgb2, Top2a, Trp53, Arhgap45, Khsrp, Anp32e, Cdca2, Chil3, Prorsd1, Tagln3, Ifi47, Hbb-bt, Arl2, Egr2, Arl11, Cat, Ffar2, Runx1t1,
Ear4, Eef2, Ctss, Ednra, Clec4d, Ngfr, Lgals3bp, Anxa2, Dlg3, Itpr1, Inka1, Tgfbi, Vegfb, Ccdc126, Plk1, Lmnb1, Orai1, Dusp2, Tnf, 1810055G02Rik, Cd300lb, Smarca1, Nrp1, Uap1, Ywhaq,
Diaph3, Fkbp9, Fam3c, Bcar3, Ccr5, Dok2, Sugp2, Eef1g, Ptgs1, Tpx2, Fam221a, Kif22, Mrps30, Lyz2, Hirip3, Ebi3, Cisd1, Adrb2, Hmox2, Hmgn3, Prg2, Cdca7, Lgals1, H2-DMa, Dars2,
Sord, Ccl1, Slc2a1, Fh1, Slc6a12, Rac2, Sort1, Cox7a2l, Etfb, Arl5a, Nup93, Apoe, Anxa1, Pla2g7, Glrx5, Twist2, Gpx3, Prss34, Enc1, Cdr2, Pcna, Sel1l3, Slpi, Trpc6, Ccl7,
Atp5mc2, Ccnb1, Tubgcp2, Eci1, Esco2, H2ac22, Pip5k1b, Mthfd2, Psap, Hmgn1, Atp8b1, Arl8b, Poln, Mtrex, Lyz1, Galnt3, A4galt, Anxa3, Ctsd, Amigo3, Uba2, Glipr2, Ly6c1, Mmp12, Ear12,
ADSS, Ckap2l, Nans, Gp5, AB124611, Smpdl3a, Tsen15, Scand1, Tmem176b, Ppid, Slc19a2, Sgk1, Psenen, Hbb-y, Hsd11b1, Lsp1, Bzw2, Insyn1, Pcbp1, P2rx1, Cenph, Acat2, Il1b, Skap2, Chst8,
Cct7, Cdca3, Xpr1, Adk, Tmem86a, Gmpr, Grp, Htr1b, Mcpt8, Dynll1, Spink4, Atg16l1, Unc13b, Twf2, Clec4n, Otud6b, Nfe2, Pbk, Mrpl17, Tspan32, Serp1, Mrgprb1, Gpx1, Ackr1, Cenpa,
Nmb, Pdzk1ip1, St3gal1, Sdsl, Msmo1, Prmt1, Kpna2, Rbks, Phlda1, Nrgn, Hba-a1, Wfdc17, Hdc, Wfdc12, Pclaf, Tpsab1, Mid1ip1, Tmem14c, Paics, Ehd4, Sppl2b, Retreg1, Rbm43, H2ac11, H2ac7,
Erh, Rfc5, Carnmt1, Spp1, Cmtm7, Rpl13a, Plau, Lsm10, Plrg1, Oat, Il11ra1, Pik3cb, Elovl1, Wtip, Hbb-b2, Sec14l2, Rbp1, Aspm, Kif2c, Nrn1, Aard, Ramp1, Psmd8, Ubl7, Tubb4b,
Epdr1, Prc1, Bex3, Krt86, Rpia, Grtp1, Pf4, Ear10, Tfb2m, Atp6v1b2, Cpb1, Coxfa4, Akr1c18, Cul4b, Tyms-ps, Hgf, Tlr2, Coxfa4l3, Il18r1, Nt5c3

Down-regulated or lower (255):
Plscr1, Tyrobp, Myadm, Prdx5, Gpr65, Med28, Ide, Tshz3, Sbk1, Vwa5a, Hk2, Dennd6b, Slc35a4, Chmp1b, Capn2, Sem1, Tbc1d10c, Tbk1, Tmem154, Scd1, Traf7, Scarf2, Rpp25, Hs3st1, Fgl2,
Ccdc32, Cic, Cd34, Ly6e, Mrpl40, Zbtb2, Papss1, Lrpap1, Aqp9, Slc20a1, Cd9, Hif1a, Cd274, Nlgn2, Gpr141, LHFP, Zbtb35, Nedd9, Mta2, Tulp3, Mt1, Tjp1, Tsen2, Fam177a, Ubash3b,
Csf1, Myo9b, Atp10d, Rell1, Ccnd2, Chsy1, Satb1, Eif2s3x, Tmem185b, Pank2, Czib, Pdgfa, Avil, Mtrf1l, Cmtr1, Slc6a8, Lmo4, Aldh3a2, Lbr, Stk17b, Cd93, Shisa2, Gpr137, Gpr176, Nxpe4,
Zfand2a, Ccl4, Irs2, Emp1, Tgfbrap1, Rhbdl2, Or6c1, Smarcc2, Tpi1, Plekha2, Ly6a, Dusp1, Rundc3b, Ccnl1, Calca, Glo1, Ftl1, Per1, Rgs1, Flii, Lcp1, Errfi1, Anxa5, Ckmt1, Sptssa,
Map2k1, Hvcn1, Adora2b, Plgrkt, Nceh1, Ctla2a, Cx3cr1, Samd9l, Emb, Tmtc2, Klf9, Rpl27, Tmem126a, Lilrb4b, Ppp1r15a, Arhgap20, Mgarp, Aatk, Sgpp1, Cytip, Ppa1, Ccndbp1, Klhl17, Tspan8, Zfp36l1,
Matk, Asphd2, Rap1gap2, Dennd1c, Galm, Sav1, Aldoa, Tesc, Rgs9, Fermt2, Xpa, Ahrr, Pecam1, Trim39, Mims2, Anpep, Sh2d1b1, Fkbp5, Cd69, Itgb7, Slco2b1, Zfp277, Jaml, Cyth3, Csf2rb2,
Mocs2, Lat, Stau2, Btg1, Hic1, Ubl3, Ncor1, Bst2, Pcf11, Tiam1, Klra2, Eno1b, Mdfic, Myh9, Hrc, Snrnp200, S100a6, Fli1, Cadm3, Golga3, Il10ra, Fau, Hsp90b1, Smim3, Fxyd5,
Ncf4, Ctsg, Rhbdd1, Chst15, Fam76a, Gpr146, Aldh3a1, Nfkbiz, Xpo6, Runx1, Osgin1, Mmp7, Grm6, Hgfac, Ank, Gramd4, Junb, Tnfaip3, Vps4b, Akap8, Cd53, Ints1, Kazald1, Ndufa9, BC037034,
Clec2d, Klf13, Dbp, Ankrd10, Stx4a, Mif, Pxdc1, Cyp1b1, Asb2, Dtx3, Tbc1d8, Mon2, Tnfaip8, Vwf, Sde2, Il2ra, Zxda, Zfp219, Ccdc107, Chst1, Mettl23, Cd96, Vezf1, Erdr1x, Mtss1,
Atosa, Gngt2, Vpreb1a, Ttc27, Phactr4, Zc3hav1, Ltb4r1, Sqstm1, Ddx41, Slc23a2, Elovl5, Noct, Marchf8, Slc35b4, Ctse, Klf6, Cdkn1a, Lztr1, Jund, Smim15, Rgs19, Ifitm2, Cd244a, Sult1a1, Gzmm,
Spint1, Ap3d1, Dcaf5, Msn, Pigz

Gene list: Ahr low-affinity mutant mouse GSE44715 sample 1467
Study: GSE44715
